# Glycyrrhizic acid_LS 180

Organism: Homo sapiens
Source: Harmonizome dataset Tahoe Therapeutics Tahoe 100M Perturbation Atlas
Set type: drug perturbation
Association: gene-drug perturbation associations by differential expression of gene following drug perturbation
Measurement: gene expression by RNA-seq

Glycyrrhizic acid perturbation in LS 180 cell line (Tahoe Therapeutics)

Increased expression (100):
- GAPDH (glyceraldehyde-3-phosphate dehydrogenase)
- HSPA5 (heat shock protein family A (Hsp70) member 5)
- FTH1 (ferritin heavy chain 1)
- TNFRSF10B (TNF receptor superfamily member 10b)
- EREG (epiregulin)
- PTMA (prothymosin alpha)
- TXNIP (thioredoxin interacting protein)
- NDRG1 (N-myc downstream regulated 1)
- PABPC1 (poly(A) binding protein cytoplasmic 1)
- MDM2 (MDM2 proto-oncogene)
- FAM13A (family with sequence similarity 13 member A)
- LDHA (lactate dehydrogenase A)
- GOLGA4 (golgin A4)
- HSP90B1 (heat shock protein 90 beta family member 1)
- EEF2 (eukaryotic translation elongation factor 2)
- WAC (WW domain containing adaptor with coiled-coil)
- GPRC5A (G protein-coupled receptor class C group 5 member A)
- PKM (pyruvate kinase M1/2)
- RNF145 (ring finger protein 145)
- ANKRD11 (ankyrin repeat domain 11)
- RBPJ (recombination signal binding protein for immunoglobulin kappa J region)
- RNF43 (ring finger protein 43)
- MED13L (mediator complex subunit 13L)
- P4HA1 (prolyl 4-hydroxylase subunit alpha 1)
- ZFAND3 (zinc finger AN1-type containing 3)
- USP3 (ubiquitin specific peptidase 3)
- ANXA2 (annexin A2)
- PPP2R2A (protein phosphatase 2 regulatory subunit Balpha)
- PTBP3 (polypyrimidine tract binding protein 3)
- ZNF292 (zinc finger protein 292)
- KMT2E (lysine methyltransferase 2E (inactive))
- TNS4 (tensin 4)
- PGK1 (phosphoglycerate kinase 1)
- RREB1 (ras responsive element binding protein 1)
- CNOT1 (CCR4-NOT transcription complex subunit 1)
- RBM39 (RNA binding motif protein 39)
- SREBF2 (sterol regulatory element binding transcription factor 2)
- SLC7A11 (solute carrier family 7 member 11)
- NUP58 (nucleoporin 58)
- FAT1 (FAT atypical cadherin 1)
- UBE2H (ubiquitin conjugating enzyme E2 H)
- ESYT2 (extended synaptotagmin 2)
- PDIA3 (protein disulfide isomerase family A member 3)
- MXD1 (MAX dimerization protein 1)
- WDR45B (WD repeat domain 45B)
- MUC6 (mucin 6, oligomeric mucus/gel-forming (gene/pseudogene))
- UBA6 (ubiquitin like modifier activating enzyme 6)
- KRT8 (keratin 8)
- KIF5B (kinesin family member 5B)
- EEF1G (eukaryotic translation elongation factor 1 gamma)
- H1-0 (H1.0 linker histone)
- CD46 (CD46 molecule)
- PRSS3 (serine protease 3)
- KDM3A (lysine demethylase 3A)
- PHLDA1 (pleckstrin homology like domain family A member 1)
- SHROOM3 (shroom family member 3)
- PELI1 (pellino E3 ubiquitin protein ligase 1)
- KRT18 (keratin 18)
- CCNL1 (cyclin L1)
- COG5 (component of oligomeric golgi complex 5)
- NCKAP1 (NCK associated protein 1)
- ESRP1 (epithelial splicing regulatory protein 1)
- SEC31A (SEC31 homolog A, COPII component)
- GARS1 (glycyl-tRNA synthetase 1)
- YWHAZ (tyrosine 3-monooxygenase/tryptophan 5-monooxygenase activation protein zeta)
- EIF4G2 (eukaryotic translation initiation factor 4 gamma 2)
- RAB3GAP1 (RAB3 GTPase activating protein catalytic subunit 1)
- USP6NL (USP6 N-terminal like)
- RTN4 (reticulon 4)
- TBL1XR1 (TBL1X/Y related 1)
- TFG (trafficking from ER to golgi regulator)
- COPA (coat protein complex I subunit alpha)
- STRN3 (striatin 3)
- SETD5 (SET domain containing 5)
- KDM6A (lysine demethylase 6A)
- KDM7A (lysine demethylase 7A)
- SRRM2 (serine/arginine repetitive matrix 2)
- TNKS (tankyrase)
- FOXJ3 (forkhead box J3)
- NEK7 (NIMA related kinase 7)
- P4HB (prolyl 4-hydroxylase subunit beta)
- KCMF1 (potassium channel modulatory factor 1)
- PIK3C2A (phosphatidylinositol-4-phosphate 3-kinase catalytic subunit type 2 alpha)
- UBE2D3 (ubiquitin conjugating enzyme E2 D3)
- TPD52 (tumor protein D52)
- ERO1A (endoplasmic reticulum oxidoreductase 1 alpha)
- YME1L1 (YME1 like 1 ATPase)
- SPRED2 (sprouty related EVH1 domain containing 2)
- CALR (calreticulin)
- TGFBR2 (transforming growth factor beta receptor 2)
- KLF3 (KLF transcription factor 3)
- RAB6A (RAB6A, member RAS oncogene family)
- FNBP1L (formin binding protein 1 like)
- GPCPD1 (glycerophosphocholine phosphodiesterase 1)
- ADAM17 (ADAM metallopeptidase domain 17)
- ZMYM2 (zinc finger MYM-type containing 2)
- CLTC (clathrin heavy chain)
- PPP1CB (protein phosphatase 1 catalytic subunit beta)
- RAB1A (RAB1A, member RAS oncogene family)
- TM9SF3 (transmembrane 9 superfamily member 3)

Decreased expression (100):
- NPSR1 (neuropeptide S receptor 1)
- VCL (vinculin)
- NALF1 (NALCN channel auxiliary factor 1)
- PTPRK (protein tyrosine phosphatase receptor type K)
- CD55 (CD55 molecule (Cromer blood group))
- TPT1 (tumor protein, translationally-controlled 1)
- PDE4D (phosphodiesterase 4D)
- GRIN2B (glutamate ionotropic receptor NMDA type subunit 2B)
- LAMA4 (laminin subunit alpha 4)
- TMSB10 (thymosin beta 10)
- MYO1E (myosin IE)
- FHIT (fragile histidine triad diadenosine triphosphatase)
- SLC35F3 (solute carrier family 35 member F3)
- GMDS (GDP-mannose 4,6-dehydratase)
- EXT1 (exostosin glycosyltransferase 1)
- ANTXR2 (ANTXR cell adhesion molecule 2)
- PTPRB (protein tyrosine phosphatase receptor type B)
- PITPNC1 (phosphatidylinositol transfer protein cytoplasmic 1)
- ASPH (aspartate beta-hydroxylase)
- GREB1L (GREB1 like retinoic acid receptor coactivator)
- RPL9 (ribosomal protein L9)
- AHNAK (AHNAK nucleoprotein)
- IMMP2L (inner mitochondrial membrane peptidase subunit 2)
- RPS19 (ribosomal protein S19)
- RAD51B (RAD51 paralog B)
- ACTG1 (actin gamma 1)
- SLCO1B3-SLCO1B7 (SLCO1B3-SLCO1B7 readthrough)
- EGFR (epidermal growth factor receptor)
- HSP90AA1 (heat shock protein 90 alpha family class A member 1)
- POF1B (POF1B actin binding protein)
- PSD3 (pleckstrin and Sec7 domain containing 3)
- DENND1A (DENN domain containing 1A)
- SMYD3 (SET and MYND domain containing 3)
- PDLIM5 (PDZ and LIM domain 5)
- RNF217 (ring finger protein 217)
- ALCAM (activated leukocyte cell adhesion molecule)
- EXOC4 (exocyst complex component 4)
- CCSER1 (coiled-coil serine rich protein 1)
- S100P (S100 calcium binding protein P)
- MAML2 (mastermind like transcriptional coactivator 2)
- RPL36 (ribosomal protein L36)
- RPL23 (ribosomal protein L23)
- RPS29 (ribosomal protein S29)
- RPLP2 (ribosomal protein lateral stalk subunit P2)
- PPP3CA (protein phosphatase 3 catalytic subunit alpha)
- MAML3 (mastermind like transcriptional coactivator 3)
- CADPS (calcium dependent secretion activator)
- ZBTB20 (zinc finger and BTB domain containing 20)
- PATJ (PATJ crumbs cell polarity complex component)
- ONECUT3 (one cut homeobox 3)
- RPL34 (ribosomal protein L34)
- ZSWIM6 (zinc finger SWIM-type containing 6)
- RPS8 (ribosomal protein S8)
- TBC1D22A (TBC1 domain family member 22A)
- SAMD5 (sterile alpha motif domain containing 5)
- PRELID2 (PRELI domain containing 2)
- RPL35A (ribosomal protein L35a)
- MT2A (metallothionein 2A)
- EHBP1 (EH domain binding protein 1)
- RPS21 (ribosomal protein S21)
- PARD3B (par-3 family cell polarity regulator beta)
- B4GALNT3 (beta-1,4-N-acetyl-galactosaminyltransferase 3)
- NAB1 (NGFI-A binding protein 1)
- TRAPPC9 (trafficking protein particle complex subunit 9)
- PRG2 (proteoglycan 2, pro eosinophil major basic protein)
- DIAPH2 (diaphanous related formin 2)
- MYH14 (myosin heavy chain 14)
- RPS27A (ribosomal protein S27a)
- RPS27 (ribosomal protein S27)
- SETX (senataxin)
- LPP (LIM domain containing preferred translocation partner in lipoma)
- CEMIP (cell migration inducing hyaluronidase 1)
- FRMD5 (FERM domain containing 5)
- NRXN3 (neurexin 3)
- BACE2 (beta-secretase 2)
- TAS2R14 (taste 2 receptor member 14)
- AEBP2 (AE binding protein 2)
- INTS6 (integrator complex subunit 6)
- SAMD4A (sterile alpha motif domain containing 4A)
- RPS23 (ribosomal protein S23)
- AGAP1 (ArfGAP with GTPase domain, ankyrin repeat and PH domain 1)
- MBNL1 (muscleblind like splicing regulator 1)
- TPM1 (tropomyosin 1)
- RPL38 (ribosomal protein L38)
- SVIL (supervillin)
- RPS6 (ribosomal protein S6)
- RPLP1 (ribosomal protein lateral stalk subunit P1)
- FBXO11 (F-box protein 11)
- EFNB2 (ephrin B2)
- ATP1B1 (ATPase Na+/K+ transporting subunit beta 1)
- RABGAP1L (RAB GTPase activating protein 1 like)
- RPL27 (ribosomal protein L27)
- THSD4 (thrombospondin type 1 domain containing 4)
- GPR39 (G protein-coupled receptor 39)
- MYO1D (myosin ID)
- MARCHF3 (membrane associated ring-CH-type finger 3)
- DCBLD2 (discoidin, CUB and LCCL domain containing 2)
- CYP3A5 (cytochrome P450 family 3 subfamily A member 5)
- ITGA6 (integrin subunit alpha 6)
- CATSPERB (catsper channel auxiliary subunit beta)
